ABHD2
Homo sapiens, Harmonizome dataset LINCS L1000 CMAP CRISPR Knockout Consensus Signatures

abhydrolase domain containing 2. This gene encodes a protein containing an alpha/beta hydrolase fold, which is a catalytic domain found in a very wide range of enzymes. The function of this protein has not been determined. Alternative splicing of this gene results in two transcript variants encoding the same protein. [provided by RefSeq, Jul 2008] (NCBI Entrez Gene Database, 11057)

Link: https://ncbi.nlm.nih.gov/gene/11057
Set type: gene perturbation
Association: gene-gene associations by differential expression of gene A following perturbation of gene B
Measurement: gene expression by L1000 assay

Increased expression (249):
DNAJA3, CHAC1, PHLDA1, FABP5, EIF1AY, MALL, JCHAIN, RNF167, COCH, TSPAN8, CRCT1, CXCL2, S100P, SFN, CHP1, GJA1, IFI27, LTF, LY6D, TACSTD2, S100A2, KRT14, NEFH, CTH, FGFR1,
SIRT3, KRT1, NIBAN1, JPT1, ASNS, TGFBI, HOMER2, ADO, ACP3, NMU, RPS4Y1, ARID4A, SPINK5, CSTA, PLIN2, CA2, SPRR2B, SYNGR3, TARP, RAD23B, LEF1, KRT5, SLURP1, ANXA3, CTSH,
CALML5, SCEL, BIRC3, S100A7, SERPINB1, LGALS3BP, DSG1, GPRC5A, PGC, IL1RN, TPSAB1, MMP7, KRT6A, STXBP2, FRZB, SLC16A1, SLC25A46, SNAP23, TESC, LCP1, EGR2, STK10, PKP1, GEM, TCN1,
SCNN1A, SLC5A6, ALOX15B, GPM6B, PPARG, NDN, NAMPT, PDZK1IP1, SERPINB5, CHPT1, S100A4, PRSS3, SPRR1A, GPX1, IFITM1, SPRR1B, ALDH1A3, GPR65, G0S2, RNF128, KRT16, H1-0, PTGES, SULT1C2, SLC30A1,
CD55, SULT2B1, NSG1, SPTSSA, HBD, MSMB, SLPI, ADGRG2, TSPYL5, KDM5D, WTAP, PLBD1, CGRRF1, HOPX, SLC6A14, PRDX2, PI3, FXYD3, CST3, ALDH3A1, TIMP1, TIGAR, DKK3, DNAJB9, LORICRIN,
TAC1, SERPINB9, CNPY3, LCE2B, DMAC2L, CCNB1IP1, KLK11, KRT6B, CCND2, TMED5, CTSE, IVL, SKIC8, ARG2, CST7, MKNK2, DCK, CYTL1, POLR2D, RELB, NRBF2, GSPT2, EPS8, CRNN, RARRES2,
COL14A1, KRT17, MYLK, OLFM4, MPO, GGH, TGM1, CLIC3, CALML3, EIF1B, HERPUD1, SPOCK2, ADIRF, DDIT3, HBB, PTGDS, MOXD1, PTGER3, ABCC3, STK17A, LAMC2, KLK10, PTCH1, HSD17B12, HIGD1A,
MT1M, BMAL2, NHS, PMEPA1, KRT13, PENK, SYBU, PDGFC, GM2A, CCR7, KLK13, MBIP, LSM5, CFI, CNIH1, MYBPC1, LGALS13, GPR87, ACOT9, CNOT4, KYAT3, TMPRSS11E, CSRP3, CNN3, RBM47,
OTULINL, STAM, SEC23A, ALOX5, ELOVL4, ADPRM, FHL2, FBLN1, ZNF185, PDIA3, NELL2, EAPP, TGFA, SERPINE2, SEMA3B, NID1, PAGE4, CDKN1A, SPINK1, PRKCZ, NLRP2, CASP8, DEFB4A, MRPS28, IL18,
LCN2, NPY1R, MPHOSPH8, ANAPC13, CST6, RORA, TSNAX, MICU2, MSMO1, CKS2, HPSE, CKM, CST1, AGR2, NUDT4, SOAT1, SIAH2, INHBB, ERGIC2, RADX, SELENOF, ALDH2, PPP2R3C, CRISPLD2

Decreased expression (249):
MAP7, ACKR3, TIMM22, S100A8, SSBP2, ZDHHC6, CXCL9, EMX2, GOLGA8A, HIP1, MFAP5, DAB2, NFASC, PROM1, TRPS1, PODXL, NRCAM, NBPF10, AGAP1, MEIS1, B4GALT5, GPNMB, FBXL7, SCGB2A1, CP,
PDGFRL, MYB, FAM107A, DEPTOR, LIMCH1, ESR1, LRIG1, XPO7, ADAM28, AUTS2, CXCL10, PTGER4, IKZF1, MAGEA3, CHST1, MN1, ANGPT1, ADCY2, LRP2, FBP1, AKR1C3, DEPP1, VSIG4, DDHD2, IDO1,
PTPRD, VNN1, RDX, EFNB2, MAFB, GBP2, GLG1, EFHD1, S100A9, RHOBTB3, PDE4DIP, TRIP13, HOXC10, CD9, SULF1, HSPB1, BLNK, ARHGEF40, DPYD, FBN1, ERBB4, IRX5, CTBP2, GNG11, CD163,
SATB2, MUC16, EMC2, BASP1, SPINK2, NT5E, TFF1, CLIC2, BHLHE41, PLAAT4, ERMP1, NME5, ADA, CTSZ, SYNE1, KIF1B, TRIM44, NCOA3, CLU, STC1, CGA, PAPSS2, C1QB, TNFAIP3, ZCCHC14,
CLDN8, CD14, BMP2, VIM, ZIC1, PFN2, PRMT2, CSRP2, MCTP1, ADGRA3, APPBP2, AFF1, GINS2, SDHAP1, ENPP1, ITGA5, MAP1A, CXCR4, GNAS, INSR, GBA3, KIF3B, DOCK4, KIAA0930, CPD,
VTCN1, ADAMDEC1, NTS, ASPH, EIF6, PCSK1, CFAP298, SCGB2A2, MRTFB, MYOF, SLC2A10, TXNDC9, PLCB4, ASRGL1, OBSL1, HOXB2, PLXNA1, SERPING1, SOSTDC1, CBX1, HSP90B2P, FLI1, MCF2L, TBC1D5, DROSHA,
MAP3K5, HOMER3, ERG, NNMT, UGT2B28, COG7, DUSP2, FHL1, CALD1, SDHA, TCEA2, SIK1, TCTA, SLC1A3, TMEM47, SDC2, SLC39A6, NCALD, NAV3, DKK2, EPCAM, ADAMTS1, SCPEP1, ACO2, STX1A,
GAS1, TOX3, NCOA6, HCRT, ABLIM1, ZHX3, POLD2, KCNJ15, FAM114A1, NOTCH1, VCAM1, PDGFRA, APOL1, NAA40, DIPK1A, HMGB1, HMGB3, CX3CR1, CPS1, CXCL11, VPS13B, KYNU, PGAP3, TCF4, HMG20B,
CROCCP2, NUPR1, RGS19, ARHGAP32, DVL3, CYBB, PLXNB1, POR, CLDN3, UBR5, MAN1C1, PIK3C2B, SGK1, PSRC1, VPS16, SNRNP70, FBXO41, GPM6A, STX7, SLIT2, PEG10, ENG, MS4A4A, SCARB2, SLC1A1,
SERINC3, CYP2A6, SGCE, INA, SIK2, GUCY1A1, ATRN, SAP30, CRIP2, POSTN, MPDZ, GOLGA2, FYCO1, MLXIP, ZKSCAN1, RESF1, FTH1, FBN2, PHF10, H1-2, IQCE, PDCD6, PPP1R14B, TDO2
